# Concomitant Smad4 Enterocyte Adenoma GSE102171 1

Organism: Mus musculus
Source: Enrichr library RNAseq Automatic GEO Signatures Mouse
Set type: genes differentially expressed between conditions of a GEO RNA-seq study

Up-regulated or higher (250):
D930048N14Rik Insig1 Recql4 Pyy Plekhj1 Pomgnt1 Ldlr Psmd3 Ipo4 Igsf8 Simc1 Gm5940 Snx8 Mybl1 Ddx39a Bglap3 Atp2c2 Snrpc Urb1 Fhod1 Arpc5l Spats2 Mogs Shmt2 Sdc1
Lrfn4 Pgp Surf2 Rhno1 Mrpl20 Gm10146 Zwilch Elovl5 Etv5 Hmgcr Ier2 Bag2 Gtse1 Tac1 GM20678 Serpina1b Snu13 Setd6 Agpat5 Ccdc124 Aen Enpp1 Cldn2 Mybbp1a Nup93
Cchcr1 Snrpa1 Zc3h8 Parm1 Slc7a6 Ankle1 Chga Fpgs Msto1 Zfas1 Arhgef17 Pitpnm2 Dazap1 Gpatch4 Mpp3 Adrm1 Ccdc137 Bysl Maged1 Tspan33 Pitx1 Polr1e Krt87 Fgfr2 Exosc8
Hgh1 Ccdc141 Tmem266 Cdk2ap1 Dctd Trmt2a Ttll12 Rrs1 Gaa Gusb Smyd5 Reep4 Alms1-ps2 Cad Ppid Nme1 Nip7 Nop56 Tubg1 Rrp12 Selenoh Scmh1 Itga5 Semp2l1 Ddx11
Dnajb5 Hk2 Smpd4 Abcc1 Btbd19 Lyar Aunip Mtnr1a Pkdcc Dhps Noc4l Gm3411 Bora Nop2 Ppan Bace2 Snhg16 Gls2 Thop1 Ppm1g Cactin Ssbp4 Piezo1 Ube2o Pwwp3a
Slc7a5 Slc9a5 Kcnk1 Morc4 Kcnn4 Hspa1b Cyb5r1 Tcof1 Ccdc86 Fam20c Map1s Lyset Vars2 Nsun5 Adpgk Trmt61a Tnfrsf1b Ptk7 Ftsj3 Tssc4 Srm Mrto4 Myef2 Rnf126 Wdr12
Lrp8 Gar1 Pkmyt1 Sigmar1 Traip Mif Klhdc4 Mboat2 Dynll1 Mmp14 Nle1 Cdc34 Sema4c Sf3b4 Nutf2 Bcap29 Bacc1 2410002F23Rik Siva1 Utp4 Noc2l Yars2 Epha4 Gm14681 9430015G10Rik
Lgals12 Sapcd2 Plekhg4 Rbm28 Nrp1 Lamc1 Enkd1 Cd59b Sf3a2 Lsm2 Atp1b3 Dus3l Usp50 Phf21b Rrp9 Lsm4 Rnaseh2c Gm6793 Tomm40 Tma16 Tada2a Nudc Frmd4a Insm1 Alg8
Ppp1r14b Bola1 Dtymk Slc75a1 Dcun1d5 Scd2 Ffar4 Pmepa1 Fzd7 Wdr74 Rrp1b Baiap2 Cry1 Mthfd1l Nt5dc3 Isyna1 Romo1 Ctu2 Magohb Uxs1 1810009A15Rik Pin1 Cenpt Acta1 Mboat1
R3hdm4 Zfp692 N4bp3 Abcc4 Lsg1 Pinx1 Plxna3 Pdgfa Slc20a2 Haus5 Ca12 Aaas Pusl1 Srebf1 Nat10 Ddah1 Grwd1 Pcsk9 Tmem132a Rrm2 Phgdh Srsf9 Ccnd3 Prmt2ip Mrpl57

Down-regulated or lower (250):
2810408A11Rik 4833439L19Rik A1cf Aamdc Abat Abcb10 Abhd14b Abhd18 Ada Ak3 Akr1c14 Aldh1l1 Aldh6a1 Aldh9a1 Ap2m1-ps Apol10b Apool Arg2 Arhgap12 Arhgap18 Arhgap42 Arhgef19 As3mt Auh B4galnt2
Bad Baz2b Bend7 Bloc1s1 Ca13 Ca4 Camk1d Capn9 Casp6 Ccdc198 Ccdc32 Ccni Ccs Chdh Chmp4c Chp1 Chpt1 Cisd3 Cish Clca1 Cldnd1 Clybl Cndp1 Cpm Crbn
Ctdsp2 Cth Cwh43 Dab1 Dgkd Dio1 Dmac2 Dok4 Dpyd Dram2 Eepd1 Ehhadh Epb41l3 Erbin Exph5 Fam53b Farp2 Fbh1 Fbxo8 Fer1l6 Fmo4 Foxo4 Frat2 Gab2 Gadd45a
Ggact Glod5 Glud1 Gm15429 Gm7816 Gng12 Gpr160 Gprin3 Gskip Gtf2b Gvin-ps5 H2az2 Hdac11 Hnf4g Hpgd Id1 Id2 Idh3g Ift70b Inpp5b Insr Iqgap2 Irf6 Isca1 Itch
Itpr2 Klk1 Kxd1 Lrrc75a Lypla1 Maf Maf1 Malrd1 Maob Mapk3 Marchf8 Mavs Mccc1 Me2 Mgat3 Micu2 Mims2 Mmut Mpc1 Msra Mtch2 Mtmr6 Narf Nbr1 Ndrg3
Ndufv3 Neu3 Ngly1 Nipsnap3b Nkiras2 Nqo2 Nr3c2 Nt5e Ntn4 Oat Ociad2 Id3 Osr2 Otc Papss1 Pard3b Pccb Pcmtd2 Pde9a Pdk2 Pdxk Pgam1-ps2 Phkb Phyh Pi4ka
Pigr Pink1 Pipox Plbd1 Plekhg1 Pof1b Ppard Ppargc1a Pptc7 Prkce Prkcz Prlr Prr15l Prss23 Prxl2b Ptgr2 Pttg1ip Pxk Pxmp4 Pyroxd2 Rab17 Rab43 Rab5b Rab8a Rb1
Rb1cc1 Rbbp9 Rbl2 Retreg1 Rfk Rps6ka5 Scin Sdhc Sdhd Sdr42e1 Selenbp1 Selenoo Sertad2 Sesn1 Sh3bgrl Sh3gl2 Sh3yl1 Shpk Siae Slc1a1 Slc28a1 Slc31a1 Slc5a8 Slc9a3 Slitrk6
Smad4 Smpdl3a Smpx Snap29 Snapc5 Socs2 Sox6 Spata2 Sptssa Add1 St3gal4 Stx12 Suclg1 Sult1a1 Sult1d1 Svip Syap1 Tbc1d32 Tbcel Tbx3 Tgfbi Thra Tiam2 Ticam1 Tiparp
Tle4 Tmem117 Tmem238l Tmem98 Tmlhe Tmsb15b2 Tnfaip8l3 Tnfsf10 Tns4 Tpk1 Trappc10 Trmt2b Ttc38 Ulk2 Usp2 Vdr Vipas39 Vwa5a Wdr45 Wdtc1 Zbed6 Zfp385b Zfp937 Zfyve9 Zhx1

Study: GSE102171
